Set: BRD-K27737647_-666_HEPG2_6.0_h_10.0_um
Species: Homo sapiens
Database: Harmonizome dataset LINCS L1000 CMAP Signatures of Differentially Expressed Genes for Small Molecules
Set type: small molecule perturbation
Association: gene-small molecule associations by differential expression of gene following small molecule perturbation
Measurement: gene expression by L1000 assay

Increased expression (33):
- 1060P11.3
- BHLHE41 (basic helix-loop-helix family member e41)
- C1orf115 (chromosome 1 open reading frame 115)
- CCNB1IP1 (cyclin B1 interacting protein 1)
- CCNG2 (cyclin G2)
- CD52 (CD52 molecule)
- CRIP2 (cysteine rich protein 2)
- DAB2 (DAB adaptor protein 2)
- DDIT4 (DNA damage inducible transcript 4)
- DUSP2 (dual specificity phosphatase 2)
- EPHA3 (EPH receptor A3)
- FDFT1 (farnesyl-diphosphate farnesyltransferase 1)
- FXYD2 (FXYD domain containing ion transport regulator 2)
- GCA (grancalcin)
- GGH (gamma-glutamyl hydrolase)
- GPM6A (glycoprotein M6A)
- GUSBP3 (GUSB pseudogene 3)
- HEY1 (hes related family bHLH transcription factor with YRPW motif 1)
- HMGCS1 (3-hydroxy-3-methylglutaryl-CoA synthase 1)
- IGKC (immunoglobulin kappa constant)
- IGL (immunoglobulin lambda locus)
- KCNJ2 (potassium inwardly rectifying channel subfamily J member 2)
- MME (membrane metalloendopeptidase)
- MSMO1 (methylsterol monooxygenase 1)
- NRN1 (neuritin 1)
- SCGB1D2 (secretoglobin family 1D member 2)
- SCGB2A2 (secretoglobin family 2A member 2)
- STC2 (stanniocalcin 2)
- TRD (T cell receptor delta locus)
- TRDV3 (T cell receptor delta variable 3)
- VAV3 (vav guanine nucleotide exchange factor 3)
- VIM (vimentin)
- WFDC1 (WAP four-disulfide core domain 1)

Decreased expression (43):
AHNAK2, AKR1C2, CDC20, EXOSC4, F3, FILIP1L, FOXO1, GALNT3, GPRC5A, ID1, IKZF1, KLK5, LAPTM4B, LCN2, MATN2, MIR22HG, MMD, MT1E, MT1F, MT1G, MT1H, MT1HL1, MT1X, MXRA5, PBX3,
PLAU, PLK1, RHOBTB3, RPL27A, RPL38, S100P, SERPINB5, SFRP4, SLC2A5, SLC39A8, SLPI, SOX4, ST6GAL1, TFF1, TMOD1, VAMP8, VCAN, ZBED2
